Organism: Homo sapiens
Source: Enrichr library LINCS L1000 Chem Pert
Set type: genes differentially expressed after treatment with a drug or compound
Resource: https://clue.io/

Up-regulated or higher (79):
ADCY2, ADCYAP1, ADH5, ANP32A, ARHGEF6, ASAP2, ASRGL1, BCL2L14, C2CD5, CA4, CBLL1, CCDC22, CCHCR1, CCL25, CD40, CDH3, CDHR1, CEP76, CFH, COL8A2, CPA4, CPD, CTF1, CUL5, CYLD,
CYP2W1, DAZAP2, DCAF10, DICER1, DNAH9, DPM2, DR1, DTL, DYNC2LI1, ELAVL1, ENTREP3, EPOR, ERG, ERLIN1, FAM149B1, FBXO21, FBXO9, FERRY3, GREM2, GRID2, GRIK1, GYS1, HDAC6, HSD17B11, ITGA4,
JUN, KIF5C, KLF3-AS1, LSM14A, MAIP1, MARS1, MIR9-1HG, MNAT1, NOP14-AS1, NPHS1, NPR2, NPRL3, NPY, PAX4, PCDH7, PHC1, POU5F1P4, PTK2B, SLC27A3, SMNDC1, SNCA, SOS2, THAP11, UBE2C, UNC93B1,
URI1, WASHC3, ZNF787, ZNHIT3

Down-regulated or lower (26):
- AQP1 (aquaporin 1 (Colton blood group))
- ATRX (ATRX chromatin remodeler)
- ATXN7L1 (ataxin 7 like 1)
- BCAT1 (branched chain amino acid transaminase 1)
- BRF2 (BRF2 general transcription factor IIIB subunit)
- C19orf53 (chromosome 19 open reading frame 53)
- C2CD2 (C2 calcium dependent domain containing 2)
- CCNL2 (cyclin L2)
- CENPS (centromere protein S)
- CTAG2 (cancer/testis antigen 2)
- CUL4B (cullin 4B)
- EFHD1 (EF-hand domain family member D1)
- ETF1 (eukaryotic translation termination factor 1)
- FAM234B (family with sequence similarity 234 member B)
- G6PC2 (glucose-6-phosphatase catalytic subunit 2)
- GOLPH3 (golgi phosphoprotein 3)
- GUF1 (GTP binding elongation factor GUF1)
- IFNA2 (interferon alpha 2)
- KAZALD1 (Kazal type serine peptidase inhibitor domain 1)
- KAZN (kazrin, periplakin interacting protein)
- MELK (maternal embryonic leucine zipper kinase)
- NALF2 (NALCN channel auxiliary factor 2)
- PHGDH (phosphoglycerate dehydrogenase)
- PVR (PVR cell adhesion molecule)
- TP53BP2 (tumor protein p53 binding protein 2)
- VIPAS39 (VPS33B interacting protein, apical-basolateral polarity regulator, spe-39 homolog)

Gene set: CPC013 A375 6H-BRD-K74133369-10.0
